# SA-247582

Organism: Homo sapiens
Source: Enrichr library LINCS L1000 Chem Pert Consensus Sigs
Set type: genes differentially expressed after treatment with a drug or compound
Resource: https://maayanlab.cloud/sigcom-lincs/#/Download

Up-regulated or higher (247):
ABCC3, ABLIM1, ACTG2, ADD3, ADGRG1, ADGRG6, AEBP1, AGTR1, AHSG, ALB, ALDH1A1, ALOX5, ANG, ANGPTL2, ANO1, AOC1, APOA2, ATP2A3, ATP8B1, BBX, BCL11B, BCR, BHLHE41, BTG2, C1RL,
C3, C3AR1, CAMK2N1, CANT1, CARD10, CASP2, CD14, CD81, CD93, CDKN1B, CDKN2A, CDKN2C, CEACAM5, CELSR2, CFB, CFD, CFI, CHI3L1, CHL1, CHST15, CIRBP, CLEC11A, CLIC4, CLU, CMTM6,
COL10A1, COL14A1, COL1A2, COL3A1, COL5A2, COL6A3, COLEC12, COX7A1, CPE, CRIP1, CTNNB1, CUL4B, CXADR, CXCL12, CXCL5, CYBA, CYBB, CYP39A1, DCN, DEPTOR, DGLUCY, DIAPH2, DIXDC1, DLK1, DNAJC12,
DPYSL3, EDNRA, EFNA1, EIF2S3, EIF5A, ELF1, ENPP1, EPCAM, ETFB, ETS2, F2RL1, F5, FCGBP, FN1, GAA, GASK1B, GLUL, GMDS, GPRASP1, GPX2, HAUS2, HEPH, HNMT, HNRNPL, HOXA5,
HOXC6, HSD11B2, ID1, ID2, ID3, IFI6, IGFBP5, IGFBP6, IL1R1, ITM2A, KCNJ16, KLHL21, KRT19, LAMA4, LAMB1, LDB2, LEF1, LEFTY1, LGALS4, LMO2, LUM, LXN, LY75, LYZ, MAB21L2,
MAF, MAFB, MANSC1, MAOB, MAP3K5, MAP7, MARCKSL1, METRN, MGP, MMD, MMP7, MSRB2, MT1F, MT1X, MTUS1, MUC16, MUC5B, MVP, MXRA5, MYRF, NAP1L3, NDN, NEBL, NFIB, NID2,
NNMT, NPIPB3, NPTXR, NPY1R, NT5E, NUPR1, OLFM4, PCCA, PCSK1, PDCD4, PDZRN3, PEG3, PELI2, PER2, PHYH, PIK3IP1, PLA2G2A, PLAAT4, PLLP, PLN, PLPP2, PLSCR4, POSTN, PRKACB, PRKAR2B,
PROM1, PROS1, PRR11, PRRG1, PTCH1, PTGER2, PYCARD, RARRES1, RARRES2, RCBTB2, RIN2, RNASET2, RNF128, RPS4Y1, RUNX1T1, SARAF, SCAND1, SCNN1A, SELENOP, SERINC5, SERPINA1, SERPINA3, SERPINA5, SERPINB9, SFRP1,
SH3BGRL, SHTN1, SIDT2, SKAP2, SLC12A2, SLC16A4, SLC2A10, SLC39A8, SLC4A4, SOBP, SORBS1, SORD, SOX9, SPINK4, SPINT2, SYNE2, TCF7, TCN1, TESC, TF, TFF1, TFF3, THBS2, TMBIM4, TMT1A,
TRANK1, TRIM22, TRPS1, TSC22D1, TSC22D3, TSPAN8, TXNIP, UGT2B28, VCAN, VNN1, VPS13C, WFDC1, ZBTB20, ZFPM2, ZHX2, ZNF160, ZNF264, ZNF586, ZNF611, ZNF665, ZNF721, ZNF83

Down-regulated or lower (242):
ABHD4, ADAT1, ADCY2, ADCY7, ADGRL2, AHSA1, AKR1C1, AKR1C2, AKR1C3, ALG8, ALOX15B, AMOTL2, AMPH, ANKRD11, AQP4, AR, ARAP2, ASCC2, ATF3, AURKA, B4GALT3, BAG2, BCAT1, BMP2, BRD4,
BRIX1, BTG3, BYSL, CABYR, CACYBP, CCN1, CCT5, CD320, CD55, CDC25A, CDC42BPB, CDC42EP3, CDC6, CDCA4, CENPU, CENPX, CHEK1, CHORDC1, CHST11, CNN3, COG2, CRABP2, CRCT1, CRNN, CTSZ,
CXCL13, CYB5A, CYP1B1, CYP4B1, DDX21, DKK1, DNTTIP2, DRAP1, DUSP5, EIF5B, ELN, EMP1, EMX2, ENAH, ENO2, ERO1A, ESPL1, FAM3C, FAS, FASTKD5, FBXO11, FGFBP1, FKBP11, FOSL1, FSCN1,
FXR2, G6PD, GAB2, GABPB1, GADD45B, GCLM, GEM, GGH, GLO1, GLS, GNA11, GTPBP2, GZMB, HAT1, HBEGF, HERC5, HMGCS1, HMOX1, HOPX, HPGD, HSP90AA1, HSPA6, HTRA2, IDI1, IER5,
IL13RA2, IRF4, JMJD6, JPT1, KCNG1, KCTD5, KIF18B, KIFAP3, KLF4, KRT13, KRT16, KRT17, KRT5, KRT6A, LAMP3, LAPTM4B, LRP12, LRRC59, LRRFIP1, LY6D, LYPD1, MAFG, MAN2B1, MAP2K1, MCM10,
MCOLN1, MCUR1, MDFIC, MEA1, MICAL2, MICALL1, MICB, MICU2, MNAT1, MOK, MOSPD1, MRPL12, MTX2, MYC, MYDGF, NEDD4, NFATC3, NFKBIB, NME1, NOTCH3, NUP88, OXTR, PAM16, PARP2, PDCD10,
PEA15, PFKP, PFN2, PGC, PLAGL2, PLXNA1, PMM2, POP1, POPDC3, PPP1R15A, PPP1R3C, PPP2R3C, PSAT1, PSMD14, PTH2R, PUS7, RAB38, RAD51AP1, RAF1, RBMS1, RFC4, RGS20, RHCG, RND3, RPS6KC1,
RRP15, RUBCN, S100A2, S100A7, S100A9, SACS, SC5D, SCGB1A1, SERPINH1, SF3A2, SF3B4, SFN, SFTPA2, SFTPB, SFTPC, SFTPD, SIX1, SIX2, SLC35B1, SLC7A1, SLC7A11, SMC6, SMURF2, SMYD2, SNAPC1,
SNRPB, SOAT1, SPART, SPDL1, SPEN, SPINK5, SPRR1A, SPRR1B, SPRR2B, SQLE, SRC, STAP1, STIP1, STK26, STRN4, SUV39H1, TEX30, TNFRSF12A, TNFSF9, TNNT3, TOMM40, TPSAB1, TRIB3, TRIP13, TSPAN6,
TTLL7, TTN, TUBB2A, TUBB3, TUBB4B, TUBB6, TXNDC9, TXNRD1, UBE3C, UCK2, UPP1, UTP11, VPS72, WNT5B, WT1, XCL1, YRDC
